# Piroxicam_NCI-H1573

Organism: Homo sapiens
Source: Harmonizome dataset Tahoe Therapeutics Tahoe 100M Perturbation Atlas
Set type: drug perturbation
Association: gene-drug perturbation associations by differential expression of gene following drug perturbation
Measurement: gene expression by RNA-seq

Piroxicam perturbation in NCI-H1573 cell line (Tahoe Therapeutics)

Increased expression (100):
ERO1A, MT2A, FAM13A, FTH1, NAMPT, PRRC2C, CYP24A1, SEC61G, FTL, TMEM165, NGLY1, MKI67, LANCL2, RUNX1, GCLC, ARRDC3, RPS3, RBPJ, FHIP1A, UBE2D3, GAPDH, TMSB10, TXNRD1, CES1, LAMA4,
P4HA1, SRRM2, CAMTA1, PTPN12, RNF145, ADAM17, OGA, CST3, PPFIA1, TOP1, EEF2, UBA6, RABGEF1, RTN4, SREBF2, RNF149, TSC22D2, ATP13A3, P4HB, VEGFA, BRWD1, SMTN, HELZ, DTNA, BRWD3,
RNMT, MATR3, YEATS2, TNRC6A, MT1X, CSNK1E, ITGB1, WDR45B, KDM2A, TPD52, NDRG1, LUC7L3, RPS6, RICTOR, VEZT, NDUFV2, RAB7A, CIB1, BLZF1, MXI1, SYAP1, EP300, PABPC1, TBC1D22A, OGT,
ZNF292, SPRED2, SEPTIN2, KMT2D, HILPDA, RAP1B, HYOU1, CCNL1, SLC6A6, GPAT3, KANSL1, GOLGA4, TMEM87A, YTHDC1, MYH9, SON, TBK1, EIF1, ZFR, PRKRIP1, PUM2, FOSL1, RBM25, KMT2E, MGST1

Decreased expression (100):
EGFR, ASPH, PTPRM, THSD4, INTS6, LMO7, EFNA5, PDLIM5, SOD2, AHNAK, AGAP1, GPRC5A, SLTM, CEACAM6, CD55, ZSWIM6, ARIH1, SEMA3C, HERC4, CXCL8, LPP, HOMER1, LRP1B, NABP1, MYO1E,
FNDC3B, PITPNC1, HSPA5, CAPZA2, RNF213, CAV1, ANXA2, TMTC2, ATP1B1, PDE4D, SP100, CUX1, PARP14, PHLDB2, BZW1, VCL, HSP90AA1, IMMP2L, MYOF, MCTP1, NCOA7, CATSPERB, CEACAM5, MAML3, LOC112694756,
BRIP1, CCSER1, PM20D1, SCEL, PRKCA, DSCAM, BIRC3, SHANK2, CCND1, SLC38A2, SLC7A11, LGALS12, FBXO11, ERRFI1, GRAMD1B, RAD51B, EIF2AK2, TNS3, LDHA, HNRNPA2B1, RIMS2, GNB1, SLC12A2, CTNNA1, CMIP,
CEMIP, SMOC1, NSUN6, EIF4G3, PATJ, DDX60, GM2A, LIMCH1, PTGS2, DOCK5, NRIP1, NPAS2, AEBP2, HSP90B1, ASAP1, USP53, NHS, SLC9A1, FOXP1, KRT86, MTHFD2L, MCU, UGGT2, ANKRD10, KCNMA1
